Organism: Homo sapiens
Source: Harmonizome dataset LINCS L1000 CMAP CRISPR Knockout Consensus Signatures
Set type: gene perturbation
Association: gene-gene associations by differential expression of gene A following perturbation of gene B
Measurement: gene expression by L1000 assay

Increased expression (249):
RPS4Y1, EIF1AY, KDM5D, MGP, SRC, NFIB, CDC42, SFRP1, RAB4A, CHRDL1, NETO2, KIF20A, OAS3, TGFBR3, SORL1, LMNB1, TOX3, SRPX, IFI44L, CTSZ, TNC, HS3ST1, LTA4H, PBX1, PDGFC,
DIRAS3, ADGRG6, BCHE, SMCHD1, GPATCH8, ACTG2, HOPX, GNPTAB, CDC42SE1, APLP2, PDE3B, PWP1, SPARC, CD99, XPO7, MAOA, NAV2, SLC39A6, MDFIC, LMO3, SOX11, AMIGO2, RAB25, HERC5, JPT1,
SORBS1, CLIP1, NOVA1, ELK3, KRT18, PTP4A2, PER3, ANP32E, SELL, TOP2B, CHKB, KLHL23, TFPI, TMX4, SRSF1, SPEN, ARHGAP6, PPP1R12A, CSAD, ADIPOQ, SNX1, PPP1CC, ARG2, TFPI2, TIMP4,
HEATR1, COL4A6, WWTR1, RPL10, ATP2A2, CRYBG1, NR2F1, PCGF2, CHEK1, AOC3, OAS1, SEMA3C, ISG15, SGPL1, EFEMP1, ID4, DPYSL3, SINHCAF, BST2, DVL3, ZMYND11, S100A10, TMEM100, DDX3Y, FHL1,
ALDH1A3, LGR4, PRKCB, ATP2B4, MYO5C, HPGD, NPM3, VPS28, RERE, SYNM, HELLS, ANP32A, SMS, HOXA5, DCP2, TSEN2, TRIP13, PTCH1, DPYD, MX1, OAS2, SHCBP1, KDM1A, IGFBP5, DMXL1,
CDH1, DEK, CDCA4, PPARG, NOTCH2, USP6NL, ARHGEF6, ZNF432, RNF144A, BCLAF1, CAV1, SCUBE2, SMC5, SET, HNRNPD, PBX3, PLA2G2A, ZFP36L1, DIAPH1, CFD, C7, PKIA, PGD, TYRP1, MATN2,
SLC16A5, APPL1, DDX60, FTO, TENT5A, PRKDC, SVIL, GPSM2, PHF20, IMPA2, CBX5, UNG, STAT1, DPT, NUCKS1, DPY19L1, USP24, ZCCHC2, LGALS13, COBLL1, LRBA, SMARCA1, ACSL1, LRRC8B, EI24,
RCOR1, DHFR, EP400, IFI6, RBBP4, SLC19A2, SCAMP1, GNG12, MYH11, CPE, CTPS1, TRIO, UBE2C, PAK2, TM4SF1, ZBTB16, TACC1, SCNN1A, HNRNPA0, SIDT2, PCNX4, PTPN11, MPDZ, HNRNPR, MT1E,
IRS1, NELL1, KIF11, SUSD5, GNAS, USP9Y, STON1, FBP1, NMT2, UNC13B, NFE2L2, NCAPD3, CRIP2, SOAT1, GPD1L, CENPF, TMED7, RALGPS1, GSTA4, F2R, TRMT5, NPTX1, VKORC1, TCEAL2, GBP1,
PIK3CD, CRY1, SNX10, SH3BGRL, MECP2, PLS3, ACACA, RDH11, LTBP2, APOD, MMP16, HMGN4, COLEC12, DLGAP5, CST6, LTB, PRKD1, CAPZB, MEAF6, RNF130, SORD, SERPINB9, AHCYL1, ANXA6

Decreased expression (248):
XIC, LTF, H2BC5, S100A8, SCGB2A1, H1-2, CA2, H2AC6, TMEM176A, ADM, GADD45A, CLDN10, OXA1L, AKR1C3, TMEM176B, LCN2, SERPINA1, S100P, S100A9, RTN2, KRT5, SNAI2, MAP7, CHI3L1, FTH1,
HSPA2, TCN1, INHBA, CLEC2B, EVI2A, SLPI, RRAGD, HSPB1, ASS1, KRT14, S100A12, AOC1, CEMIP, SCGB1D2, LY96, RGS4, KLF5, MAGEA3, HSPH1, H2BC12, KRT6A, CHST2, CLIC5, TPPP3, FOLR1,
GSTA1, KLF2, ARNT2, PDZK1IP1, CNOT4, THBS2, AGT, TAC1, ATF3, CXCL8, HSPA6, GABRP, PPP1R15A, CHAC1, GUCY1A1, SLC67A1, DKK1, VNN1, EPHX1, IER5, BBOX1, TUBA4A, SGK1, HCRT, GPI,
RBM34, KRT23, ACOT13, PODXL, CYB5R1, HP, VEGFA, LMO2, NRCAM, DGKZ, CP, HMOX1, FGFR3, GPNMB, CFB, CDKN1A, PPDPF, NEU1, BGN, GREM1, NCDN, FKBP4, ASPA, KLF4, CCL20,
DLK1, DDIT3, PLIN2, TUBB2A, FXR1, ASNS, CAPN3, H2BC9, NDUFV1, POSTN, UROD, ADH5, CST7, NEFM, TPD52L1, UCP2, GALC, MNAT1, CYB5R2, NNMT, PELI1, GPR137B, NCK1, IFRD1, ATP5MF,
PMAIP1, DEFA4, GAS6, SUPV3L1, TCTA, SLC3A2, TFRC, DMTF1, PSMB5, HBD, TIMP1, HOMER3, SLC2A1, MVP, SDC1, BPI, LGALS4, PROM1, MINK1, STC1, ISYNA1, TRIP6, ACO2, RGCC, TNNT1,
GOLT1B, SORBS2, KLK10, RELB, MYRF, IFI27, CD58, MRPL18, LPAR1, ORM1, NDUFB5, KRT17, COG2, TIPARP, RGS3, CYTIP, ARG1, CA12, NDUFB8, ATP6V1F, TBX2, HTATIP2, ALDH2, MUC5B, STAMBP,
PLA2G4C, CEACAM8, SAT1, MFAP3L, ZIC1, STYXL1, SEPTIN4, MALT1, PCGF1, DOK5, RRAD, IL1R2, WFDC2, PKM, SWAP70, JMJD6, CEL, EDN1, H2BC21, KCNN3, SERPINI1, CYBRD1, KLC2, MID1IP1, CDC42EP3,
MBOAT2, CREB3L1, VNN2, CYP2J2, TTYH1, RFTN1, SCGB2A2, BLVRB, STX3, GJB1, KRT6B, TESK1, FGL2, TPSAB1, DNAJB9, PIP5K1B, ENPEP, H2AC8, TCP1, CDK5, NFE2, AKR1C1, PIEZO2, DAB2, FGFR2,
IL32, MFAP5, DYRK3, ADD3, ARPP21, PTHLH, ATP5MJ, C21orf91, PRKCSH, CFH, PPP1R16B, SLC7A7, HMGCS2, OLFML2A, AHSP, MSMB, SLC2A5, IGFBP2, CCT8, ANXA4, TSC22D1, MEST, PTRH2

Gene list: TBRG4
transforming growth factor beta regulator 4.  (NCBI Entrez Gene Database, 9238)
Link: https://ncbi.nlm.nih.gov/gene/9238
